RAB6A
Homo sapiens, CM4AI KOLF21J CRISPRi Gene Perturbation Atlas, Harmonizome

Up-regulated genes (249):
CSTA, TNFAIP8, FEZF2, TMPRSS7, QNG1, AP3D1, TG, ELFN2, GNRH1, HBZ, PCDHB15, ABHD15, S100G, C1orf116, TPPP2, CFAP47, AWAT1, KLHL25, ZNF730, LBP, EGR2, FGFBP1, PGM5, FRG2C, CHRNB2,
LAMB4, DQX1, MAGOH, MYO16, TM4SF1, UCK2, WSCD2, BMP5, SPMAP2L, BDKRB1, TUBA3D, PAX3, TEX19, CUZD1, PLK5, ALDH1L2, PLD6, VWA3A, OR2A7, PDCD1, MIGA2, CRYBA4, FNDC1, MAP3K7CL, CLEC6A,
NKPD1, MMP12, VIT, TLE7, C6, R3HCC1L, PRDM1, TBC1D15, EPO, CFAP299, RHEX, KCNA6, CFC1, UPK3B, NPIPB8, IFI44, PROK1, LY6G6D, GATA6, CCDC78, RNF224, SLC12A3, ULK3, ADGRG1, SLC26A4,
PLXDC1, SOAT2, PDF, IL31RA, RFPL2, CDH17, CD200, TCP11L2, AQP9, HTR6, ABHD1, GLIPR1L2, GREM2, TMEM217, PROP1, PLGLB2, ZFP3, LIX1L, IFIT2, TBC1D28, GCOM1, NCF1, OR52P1, RHBDL1, TNN,
SLC5A1, GNRHR, FHIP2A, CLEC2A, ERVFRD-1, TEX35, RCVRN, BANF2, TCF23, TMEM72, TRIM29, SPINT4, COX7B2, C9orf57, IL33, LEP, FADS2, LTB4R, IGFL2, MIA, SNW1, PIWIL3, GOLGA6L4, RNF39, OAS2,
MYCN, TBC1D10C, CALHM1, TOPBP1, NEUROD4, MYLK2, RAD54L2, SLC37A2, TBC1D26, CAD, OR52E5, DDC, NFAM1, DYNC1LI2, SCUBE2, IL5RA, CASQ1, RMC1, TIE1, NAT2, H2BC12L, RDH8, EIF3CL, FERMT3, YARS2,
TNFSF13B, SEPHS1, CCL5, TESPA1, MYBPC1, HTR4, THSD1, CLEC4G, MAMDC4, OR2AG1, MAJIN, SMIM31, CCN5, DRC12, PRKAG2, PPBP, C10orf95, UROC1, TEX36, NUDT17, SOWAHD, GPX7, PHLDA1, PRH2, FBXO39,
MFNG, LYZL6, VSIG8, LTBP2, MYOCD, DOT1L, CAMK2A, ZNF70, GCNT1, METTL21C, NANOS2, SPINK13, FXYD3, ITIH4, IL23R, NDRG1, ADAMTSL5, KLRB1, RPL35, LRRC72, MAP1LC3C, GSC, LILRA4, CH25H, SLC26A9,
C6orf58, ZSWIM1, HBA2, PRDM12, AXDND1, BBS12, PENK, SERTM1, LCP1, CYP2C9, ABCA13, YPEL4, NCR1, LOC124904542, IFNL1, DHRS9, LYSMD4, AMT, VAPA, IFITM10, C1QTNF9B, RPL3L, FRMPD1, INHBC, B3GNT6,
LRRC71, DRC1, GJD2, RAPSN, REN, SPAM1, C15orf62, NIPSNAP3B, TMEM40, CRLF2, PLCB3, SLA2, CHIT1, CYP3A4, OXER1, ANP32A, SNAI2, SPDYE9, APOL6, KCNRG, PFKP, CSRP3, TMEM170A, ZNF132
